# GEMIN6

Organism: Homo sapiens
Source: Harmonizome dataset CM4AI KOLF21J CRISPRi Gene Perturbation Atlas
Set type: gene perturbation
Association: gene-gene perturbation associations by differential expression of gene A following perturbation of gene B
Measurement: gene expression by RNA-seq

gem (nuclear organelle) associated protein 6. GEMIN6 is part of a large macromolecular complex, localized to both the cytoplasm and the nucleus, that plays a role in the cytoplasmic assembly of small nuclear ribonucleoproteins (snRNPs). Other members of this complex include SMN (MIM 600354), GEMIN2 (SIP1; MIM 602595), GEMIN3 (DDX20; MIM 606168), GEMIN4 (MIM 606969), and GEMIN5 (MIM 607005).[supplied by OMIM, Jul 2002] (NCBI Entrez Gene Database, 79833)

Increased expression (361):
SPDYE2, TICAM2, CLDN20, MFSD1, SLCO4C1, MAOA, TMEM42, RFNG, TNS2, LEFTY1, SAXO2, TRIL, LGALS7B, DACT1, RUNDC1, TRIM69, GCAT, PPARG, SLC27A2, ERVH48-1, ITPKB, SLC7A10, LEMD1, H2BC21, DIO2,
DYRK4, C10orf88, SPEG, MARCHF4, FNDC10, MARCHF11, BORCS7, TEN1, DOK3, DHDH, SOX10, SPAM1, PNMA6A, NDST3, SYDE1, NPY, SLC16A12, CX3CL1, SPOPL, LIPH, SACK1H, SLC22A14, MEP1B, RETSAT, FA2H,
CD96, VCPKMT, CDH7, ADAMTS4, NUDT7, LRRC8E, A4GALT, TRIB3, SERPINE1, ABCG5, BSN, SNPH, RFX6, HPGD, PRODH, NPDC1, ZSCAN22, LGR6, RPS6KA4, KCNIP3, CUBN, PHYHIPL, CA4, ATOH7, OR2B6,
STAG3, SH2D7, CORT, FIBCD1, ADAM33, ESRRB, MPP1, SH3BGRL2, HLA-DPB1, TTC6, PMFBP1, CXCL2, ATP8B4, H3C12, RIPK4, TNNC1, KCNQ4, TMEM106A, STMN2, FIMP1, TAF9B, SLC2A9, CSGALNACT1, GCK, SYT15B,
XKR5, RASD2, INSIG2, SYT10, FKBP2, OTOG, NPIPB2, IQCN, CCNP, H2BC14, LRMDA, KICS2, CFAP210, HYCC2, STUM, H2BC12, FAAP24, TEPSIN, CFAP410, CCN3, TENT5A, FAM107A, FAM133A, NPIPB6, PTP4A1,
MEOX2, GLYCTK, KCNG2, CD48, ZBTB12, SNX21, MLPH, SAXO1, SYNJ1, LIPG, SOX21, SPSB1, ZNF845, RHBDL2, C10orf67, DSCAML1, GDF5, ALKBH6, RGS20, BAK1, HSF2BP, PABPC5, ZNF865, CDKN2A, LENG9,
MYOT, C19orf47, CCDC92, RERG, STYK1, ZNF630, C1orf216, CLEC4A, WDR91, ZFP69B, AGAP5, PLD1, UBE2D4, ARL13A, SLC4A3, MXRA5, EBF1, EBF4, GADD45B, PLA2G4A, PYGO1, LIG4, FITM2, PAQR4, CISH,
GABPB2, RGN, ZXDB, SLC24A4, FZD8, ADGRD1, FOSB, CSPG5, MATN4, FNDC5, SPEF1, PXMP4, TIGD2, F11, CNGB3, SCARF1, KLF8, MUC13, OSCAR, CAMTA2, NIPAL2, CLEC4C, AQP6, NFKB2, TEX12,
RND1, FANK1, HHAT, CNPY4, TCEA3, PMM1, BCL6B, EBLN2, STRIT1, CHRNA4, STK16, PCDHGA6, RP1, KLHL21, SPATA17, SLC35F6, DNAH9, IFITM10, VPS37D, GLDN, PPP1R3E, GREM2, SGSH, A1CF, KCNA7,
ADCY10, ZNF487, MAFA, TMEM200B, GSDMA, PSD2, BTG4, LMX1A, GLB1L, MEPE, SPATC1L, FAM151B, PLA2G2A, EIF3CL, IGSF10, VWC2, GRAP2, CDH24, MYCBPAP, CHAD, GDPD3, SULT1C2, CEBPD, RIBC2, SLC25A34,
CKMT1A, BIN2, MAP1LC3B2, PARP15, EPHA6, CYRIA, HERPUD2, TAF5, DCAF13, PTAR1, SLC12A2, PIK3R2, PURA, SMARCAL1, TPP1, MAP3K2, POU2F1, RFXAP, CTSB, CARS1, EARS2, CCDC9, RFX2, RHOD, ECRG4,
CUTC, SDAD1, SLC50A1, NTM, NDUFAF6, ZNF254, BBS9, TMEM254, LRRC14, MVB12A, PHF7, ZDHHC18, SPIRE2, PHOSPHO2, ABCG1, PDPN, UTP11, SUCO, NUCB2, ZNF608, PPP1CC, RPS25, AKAP13, CHRM3, IGF2BP2,
MAX, KNL1, RPL29, ZNF180, ZNF248, MRPL47, UBE2V2, ULK4, ZMAT3, DDR1, HCFC1R1, EP300, SNX3, ZNF66, POC1A, CCAR2, MSL2, MARK1, DHPS, PPP1R7, BDP1, NDUFS5, LMAN1, HSBP1, POLH,
H3C11, TMEFF2, ZNF763, NUDT22, HLA-DRA, TAC1, CDH6, PAN2, HSPB8, ADGRG6, SCO2, STARD10, ANKMY1, TMEM81, DOK4, ZYG11A, NPIPA1, EYA3, RHD, CDYL2, PNPLA6, SCART1, HECTD1, NRN1L, PLAT,
ZNF780A, EIF5A2, CYRIB, BCS1L, GUCY2C, SPPL3, JMJD1C, SLC35F5, NRG3, CTNNA3, CHCHD1

Decreased expression (173):
DOT1L, ATRN, RNF141, LYRM1, NDRG3, PLCB3, MSL3, TIRAP, HYAL2, IFT122, PPP1R13B, SLC19A2, SRSF12, CA5B, SLC35F3, FASTKD1, MRPS25, CD83, SPON1, DCLRE1A, ITPRIPL2, CENPM, EXOC8, RBP2, FICD,
NEK8, ATP6V1C2, JMJD4, FAM47E, SLC22A5, NUDT14, HHIPL1, CORO2B, ZNF354B, MEGF6, ZNF19, ZNF175, ZNF862, GINS3, IQGAP3, SLC1A4, YJU2, NIPSNAP3A, GSTM4, ASGR1, CLCN4, RRP12, GPR108, RAPGEFL1, CMKLR2,
SPNS1, CRY2, INTS6L, TMEM37, NLGN3, CDH13, TMUB2, ZNF383, KDF1, ERCC4, SLC29A3, ATP6V1E2, TIPE1, RASGRP1, DCC, TMT1A, LRRC4, MKRN2, COL21A1, CFAP36, TBC1D10B, DNAJC17, ZNF317, GABARAPL1, POLA2,
MYCN, PIGM, NCOA7, PYGL, EIF2B5, MIER3, RCHY1, RFT1, CD55, POLG, ADCK1, ZNF394, IMP4, SPTSSA, DSC2, PLPP5, GKAP1, DPYSL2, VANGL2, FGFR1OP2, EDNRB, PKMYT1, PLEKHF2, LTN1, SSX2IP,
PGLS, PKIB, CACNB2, SGK3, APLP1, PCLAF, LANCL2, SLF1, ZIM3, HSP90B1, MYRIP, PLEKHG5, RUSC1, COX5A, TCEAL3, HMG20B, JARID2, TADA2A, HDHD2, NUFIP2, G3BP1, CHCHD5, TAF15, PITRM1, ANKRD36B,
VHL, RIMKLA, HIRIP3, CCL26, NSF, DDX19A, PHLDB2, DUSP22, CCDC85B, TBC1D20, NTAQ1, CLNS1A, WDR25, VIPAS39, SOX12, MTFP1, GPI, MTX1, ATAD3A, STRN3, CREBZF, MBOAT2, KIAA1586, S100A13, CLSTN1,
HS2ST1, IKZF4, HOMEZ, JPH3, FUNDC2, MAP3K5, LMLN, LMTK3, ARL6, ZNF610, NFKB1, GPRC5C, PSEN2, FTSJ1, LZTS3, VWCE, DHTKD1, LRRC23, DENND1A, SLC41A1, TRABD2B, PBRM1, PSMD11
